LJP007 HCC515 24H-HG-9-91-01-10
Homo sapiens, Enrichr library LINCS L1000 Chem Pert

Set type: genes differentially expressed after treatment with a drug or compound
Resource: https://clue.io/

Up-regulated or higher (63):
PCYOX1, STEAP1, TSC22D1, CXCL5, SLPI, LCN2, PABPN1, AQP3, PDZK1IP1, TTC39A, CPA3, SLC4A4, H2AC6, FTO, PLEK, DDC, CMAHP, XIST, CAPN1, BAD, RGS2, SLC44A4, PLAAT4, XBP1, OSMR,
FOLH1B, NEAT1, NHERF1, HSPB8, CFB, SMNDC1, WIPI1, CASP7, MAOA, SPINK1, CEACAM6, THAP11, EVI2A, RGS1, FGB, HSD17B4, AQP1, ATP2B1, CDH11, FOLH1, ACLY, AGR2, SLC1A1, PLEKHB1, CHI3L1,
CYP4B1, FMO1, MAGED2, CPD, PTPRG, STAT1, DLG5, SRGN, TPP1, DMTF1, TNFSF10, HCAR3, HLA-DQA1

Down-regulated or lower (91):
AGPAT5, ALDH1A2, ANP32E, ANXA2, ANXA3, ARL4C, ARL6IP1, BIRC5, CCL2, CCNA2, CCNB2, CD24, CDC20, CDC42, CDK1, CDK4, CENPU, CHIC2, CKS1B, CKS2, CRYBG1, CXCL14, DDB2, DDX3Y, DKK1,
DLGAP5, EFHD2, EMP1, EPHB2, EZH2, FABP5, FOSL1, FOXO1, GABRP, GATA6, GPRC5A, GPRC5B, H2AZ1, HMGB2, HMMR, ID2, ID3, IGHM, IL13RA2, IRF8, ITGB5, KDM5D, KIF14, KIF20A, KPNA2,
MCM6, MT1E, NMU, NT5E, NUSAP1, OSR2, PCLAF, PCNA, PHLDA2, PLAC8, PLK1, POLE2, PTTG1, RBP1, RFC2, RPS4Y1, RRM2, RUBCNL, SCARB1, SFRP1, SLBP, SLC16A1, SLC16A3, SLC43A3, SPARC,
SPDL1, STMN1, SUV39H1, TCL1A, TGFBI, TMEM123, TOP2A, TPM1, TPX2, TRMT5, TUBB4B, TYMS, UBE2S, YKT6, ZNF274, ZWINT
